Organism: Homo sapiens
Source: Harmonizome dataset DeepCoverMOA Drug Mechanisms of Action
Set type: drug perturbation
Association: gene-small molecule associations by differential expression of gene following small molecule perturbation
Measurement: protein expression by mass spectrometry

High expression (100):
ABCA13, TTLL4, ZNF100, GREB1, H1-4, H1-5, SP100, CTDNEP1, CNTNAP4, TFAP4, MARCHF7, PEX19, GNB5, PCBP3, H3C15, CCDC112, SPC24, ZNF431, TUBB3, CCNQ, LSM1, HAUS7, PEA15, RPGR, RPE,
HAUS1, RPL3, PPIA, STK16, H3C1, H2BC20P, MYL3, TBX3, CIAO2B, ZNF451, RPS18, EPHX4, ANKRD13C, EEF1A1P5, DZIP3, RPL10A, ARHGAP11A, EWSR1, PEX5, H2BC18, ELOC, CENPH, CSTF2, IL6ST, RPLP1,
RPL37A, GNG5, DST, ZNF169, HSPA8, NOL3, PIGH, RFNG, EIF5A, TMEM11, UBQLN1, RPS21, XTBD1, ABTB3, ZNF691, CCT4, IGFN1, RPS20, HNRNPU, MRM1, FKBP1A, H1-2, DPYSL5, NUP62, YBX3,
ZNF696, CC2D2A, KIF21B, PAIP2, RPS26P11, GVINP1, BCLAF3, DOHH, ANKRD39, TRPM7, HMGB1, LRRC20, SGTA, SDCCAG8, EZR, PLD6, HDAC5, ZNF302, CBLC, RGN, ATP5PF, SERPINC1, RPS27L, PDE3B, LSM3

Low expression (96):
- CLSTN3 (calsyntenin 3)
- NCOR1 (nuclear receptor corepressor 1)
- SUCO (SUN domain containing ossification factor)
- F13A1 (coagulation factor XIII A chain)
- TINAGL1 (tubulointerstitial nephritis antigen like 1)
- FN1 (fibronectin 1)
- C15orf61 (chromosome 15 open reading frame 61)
- TNFSF9 (TNF superfamily member 9)
- FTL (ferritin light chain)
- DAP (death associated protein)
- CCDC158 (coiled-coil domain containing 158)
- INHBA (inhibin subunit beta A)
- PPARD (peroxisome proliferator activated receptor delta)
- NDFIP1 (Nedd4 family interacting protein 1)
- SGSH (N-sulfoglucosamine sulfohydrolase)
- ABCC5 (ATP binding cassette subfamily C member 5)
- COL14A1 (collagen type XIV alpha 1 chain)
- CDKN1A (cyclin dependent kinase inhibitor 1A)
- KRT222 (keratin 222)
- SH3BGRL2 (SH3 domain binding glutamate rich protein like 2)
- SLX4 (SLX4 structure-specific endonuclease subunit)
- CAB39L (calcium binding protein 39 like)
- STAB1 (stabilin 1)
- YIPF1 (Yip1 domain family member 1)
- RBPJL (recombination signal binding protein for immunoglobulin kappa J region like)
- LRP10 (LDL receptor related protein 10)
- LINGO1 (leucine rich repeat and Ig domain containing 1)
- LTBP3 (latent transforming growth factor beta binding protein 3)
- ANKRD44 (ankyrin repeat domain 44)
- GRAMD4 (GRAM domain containing 4)
- ZNF503 (zinc finger protein 503)
- LAMA3 (laminin subunit alpha 3)
- KICS2 (KICSTOR subunit 2)
- CCDC82 (coiled-coil domain containing 82)
- DOLK (dolichol kinase)
- TANK (TRAF family member associated NFKB activator)
- C1QTNF3 (C1q and TNF related 3)
- IGFBP3 (insulin like growth factor binding protein 3)
- PRG4 (proteoglycan 4)
- UBAP1 (ubiquitin associated protein 1)
- DOCK3 (dedicator of cytokinesis 3)
- NFATC2 (nuclear factor of activated T cells 2)
- GLMP (glycosylated lysosomal membrane protein)
- ZNF532 (zinc finger protein 532)
- PLCB4 (phospholipase C beta 4)
- RAB5IF (RAB5 interacting factor)
- TPM1 (tropomyosin 1)
- WDR90 (WD repeat domain 90)
- KANK3 (KN motif and ankyrin repeat domains 3)
- SNAI1 (snail family transcriptional repressor 1)
- CLTA (clathrin light chain A)
- CFAP418 (cilia and flagella associated protein 418)
- PRKAA2 (protein kinase AMP-activated catalytic subunit alpha 2)
- NEBL (nebulette)
- ZSWIM1 (zinc finger SWIM-type containing 1)
- UNC80 (unc-80 subunit of NALCN channel complex)
- KIAA0825 (KIAA0825)
- NAA80 (N-alpha-acetyltransferase 80, NatH catalytic subunit)
- GGT2P (gamma-glutamyltransferase 2, pseudogene)
- F5 (coagulation factor V)
- XIRP1 (xin actin binding repeat containing 1)
- LTBP1 (latent transforming growth factor beta binding protein 1)
- ROGDI (rogdi atypical leucine zipper)
- ATG2A (autophagy related 2A)
- PDP2 (pyruvate dehydrogenase phosphatase catalytic subunit 2)
- PLA2G12A (phospholipase A2 group XIIA)
- SLC39A8 (solute carrier family 39 member 8)
- PJA1 (praja ring finger ubiquitin ligase 1)
- F2 (coagulation factor II, thrombin)
- CSTPP1 (centriolar satellite-associated tubulin polyglutamylase complex regulator 1)
- IRAK2 (interleukin 1 receptor associated kinase 2)
- PYGM (glycogen phosphorylase, muscle associated)
- SYNE3 (spectrin repeat containing nuclear envelope family member 3)
- TCEA3 (transcription elongation factor A3)
- TM7SF2 (transmembrane 7 superfamily member 2)
- ACY1 (aminoacylase 1)
- BAIAP2 (BAR/IMD domain containing adaptor protein 2)
- MAGEA12 (MAGE family member A12)
- BLOC1S5 (biogenesis of lysosomal organelles complex 1 subunit 5)
- PRR36 (proline rich 36)
- GDE1 (glycerophosphodiester phosphodiesterase 1)
- BORCS6 (BLOC-1 related complex subunit 6)
- ATP7B (ATPase copper transporting beta)
- ZNF195 (zinc finger protein 195)
- CCN2 (cellular communication network factor 2)
- HSP90AA4P (heat shock protein 90 alpha family class A member 4, pseudogene)
- ARHGAP23 (Rho GTPase activating protein 23)
- PDIA4 (protein disulfide isomerase family A member 4)
- PSMC1 (proteasome 26S subunit, ATPase 1)
- ATF3 (activating transcription factor 3)
- MYO1G (myosin IG)
- GRN (granulin precursor)
- FZD7 (frizzled class receptor 7)
- ABHD3 (abhydrolase domain containing 3, phospholipase)
- NDUFA11 (NADH:ubiquinone oxidoreductase subunit A11)
- PCSK6 (proprotein convertase subtilisin/kexin type 6)

Set: Varespladib
Link: https://pubchem.ncbi.nlm.nih.gov/compound/155815
